Gene list: CPC014 VCAP 6H-p5172-10.0
Species: Homo sapiens
Database: Enrichr library LINCS L1000 Chem Pert
Set type: genes differentially expressed after treatment with a drug or compound
Resource: https://clue.io/

Up-regulated or higher (16):
ALDH6A1 APOE ASMT CCND1 CDC45 CLCNKB DYNC1LI1 EHD1 INF2 ING1 MSX1 NR0B1 NUBP2 PPP1R14B PPP2R5D TNFRSF11B

Down-regulated or lower (4):
- IKBKB (inhibitor of nuclear factor kappa B kinase subunit beta)
- GRN (granulin precursor)
- CD4 (CD4 molecule)
- BRD3OS (BRD3 opposite strand)
